Set: CPC001 HCC515 6H-dehydroisoandosterone 3-acetate-10.0
Species: Homo sapiens
Database: Enrichr library LINCS L1000 Chem Pert
Set type: genes differentially expressed after treatment with a drug or compound
Resource: https://clue.io/

Up-regulated or higher (52):
- ALDH7A1 (aldehyde dehydrogenase 7 family member A1)
- ASF1A (anti-silencing function 1A histone chaperone)
- EXOC6B (exocyst complex component 6B)
- KBTBD11 (kelch repeat and BTB domain containing 11)
- ANK1 (ankyrin 1)
- P2RY13 (purinergic receptor P2Y13)
- DCT (dopachrome tautomerase)
- GABBR1 (gamma-aminobutyric acid type B receptor subunit 1)
- CFLAR (CASP8 and FADD like apoptosis regulator)
- ARHGAP11A (Rho GTPase activating protein 11A)
- TMEM161A (transmembrane protein 161A)
- CCNC (cyclin C)
- MAP4K5 (mitogen-activated protein kinase kinase kinase kinase 5)
- ANXA2P2 (annexin A2 pseudogene 2)
- ACAA2 (acetyl-CoA acyltransferase 2)
- WSB2 (WD repeat and SOCS box containing 2)
- BRD3OS (BRD3 opposite strand)
- ABI2 (abl interactor 2)
- DUSP7 (dual specificity phosphatase 7)
- ZNF10 (zinc finger protein 10)
- CROCCP3 (CROCC pseudogene 3)
- MOG (myelin oligodendrocyte glycoprotein)
- KCNK15 (potassium two pore domain channel subfamily K member 15)
- REEP4 (receptor accessory protein 4)
- ARFGAP1 (ARF GTPase activating protein 1)
- PKLR (pyruvate kinase L/R)
- PTMA (prothymosin alpha)
- ANXA2P1 (annexin A2 pseudogene 1)
- AP3S2 (adaptor related protein complex 3 subunit sigma 2)
- MARS1 (methionyl-tRNA synthetase 1)
- CPPED1 (calcineurin like phosphoesterase domain containing 1)
- KNG1 (kininogen 1)
- ATN1 (atrophin 1)
- CXCL2 (C-X-C motif chemokine ligand 2)
- WNT7A (Wnt family member 7A)
- ABCB6 (ATP binding cassette subfamily B member 6 (LAN blood group))
- DSN1 (DSN1 component of MIS12 kinetochore complex)
- FAM184A (family with sequence similarity 184 member A)
- DBI (diazepam binding inhibitor, acyl-CoA binding protein)
- CTSL (cathepsin L)
- NPHP4 (nephrocystin 4)
- PRLH (prolactin releasing hormone)
- PPP1R7 (protein phosphatase 1 regulatory subunit 7)
- CHML (CHM like Rab escort protein)
- FTSJ1 (FtsJ RNA 2'-O-methyltransferase 1)
- IRF5 (interferon regulatory factor 5)
- INHBE (inhibin subunit beta E)
- PGAM1 (phosphoglycerate mutase 1)
- TNPO2 (transportin 2)
- HTATSF1 (HIV-1 Tat specific factor 1)
- IGHM (immunoglobulin heavy constant mu)
- PSMD10 (proteasome 26S subunit, non-ATPase 10)

Down-regulated or lower (70):
PRDX6 PLSCR1 AGRN EHD2 IDH3A CYB561 CD55 ARHGAP35 CACNA1I HBS1L PROM1 PPIG NFX1 BRAP ACKR4 ADCY2 DLEC1 CNMD BUB1 RAD9A NAXD NSUN5 PSMC6 CAPN6 CD53
GP2 ARPC2 BAHD1 TMEM156 CEP85 ATP2B1 BATF DSG2 NRTN RIPK2 GRM1 CUL9 EP400 RASGRF1 APBA1 KAT2B GOLPH3 P2RY14 KRT8P12 ARL2BP FOXG1 CIB2 RBCK1 DNAH17 AKR1C1
ATG12 DHRS2 NRSN2 AK2 ERG ABHD2 HDAC2 AGGF1 ZNF148 ADD3 REX1BD APRT ADCK2 ASAH1 BBLN AFF1 IGFALS BTF3P11 COL8A1 EPS15
